Gene list: GSE154081 1 V 0 SILDENAFIL MOUSE
Species: Mus musculus
Database: Enrichr library RummaGEO DrugPerturbations 2025
Study: GSE154081
Set type: genes differentially expressed after treatment with a drug or compound
Resource: https://rummageo.com/

Down-regulated or lower (1242):
Baz1a Gxylt2 Smpdl3b Trp53inp1 Rsrc1 Agfg2 Enc1 Hoxa4 Atl2 Spop Kif2c Bgn Ythdc2 Prkd3 Plek Dcst2 Smap1 Dcp1a Cpd Tnfrsf1a Tmtc1 Scn7a Sstr3 Deptor Themis2
Arhgap42 Atrnl1 Rad51d Mycbp2 Trip11 Ppp3ca F2r Pid1 Zfp521 Chp2 Cacnb3 Dnmt1 Dipk1a Akap11 Lyn Egf Eef1a1 Dsc2 Tnmd Supt16 Fmr1 Ly86 Thrb Mpp1 Milr1
Fndc3b Hnrnpll Lrp1 Wnt10b Cert1 Cdca3 Rbm3 Dnajc1 Tet1 Zbtb43 Laptm5 Enpp1 Birc5 Diras1 Ppm1e Nek2 Fat1 Dap Lgals3bp Tbc1d14 Cep19 Ednra Cttn Adamts1 Acer3
Trpv1 Ramac Rassf8 Rasgef1b Zmym2 Rab32 Arhgap21 Fam13a Rtl9 Rhot1 Tm7sf3 Klhl5 Galnt2 Uggt2 Plat Nek1 Srpx Fgl2 Clic1 Zfp326 Mta3 Wdr17 Olr1 C3ar1 Itgb2
Pgm3 Atp8b2 Man1a2 Rapgef6 Helb Stard13 Slc18a1 Clcn3 Sgsh Creb1 Slc35e4 Camkk2 Acsl6 Tnc Sh3bp2 Fkbp10 Egfr Gng4 Rev3l Rab39b Ctsz C1rl Kcnh3 Mical2 Styxl1
Grk5 Pdcd6ip Fam76b Lrp6 Tril Mrtfb Rpl22l1 Hmgxb4 Nbl1 Lmo2 Tsc22d3 Pkd2 Ints3 Dennd4c Arid2 Cers5 Fhl1 Mtss1 Gpr85 Nono Dstn Efhd1 Chsy1 Rnaseh2b Mr1
Slc17a7 Itprid2 Slit2 Aldh1a3 Lsm11 Timp1 Fbxo34 Gpsm3 Atp9b Pon2 Csf2rb Scn2a Antxr1 Chrm2 Arhgef5 Arnt Glipr1 Rims2 Yipf5 Add3 Ccn5 Trpm7 Tnfsf14 Islr Plac8
Sirpa Abca1 Smarca2 Fam91a1 Map1a Rnf19a B4galt5 Zdbf2 Rbbp9 Cdh17 Fstl5 Col4a3 Atl3 Ncf1 Zfp704 Vsir Fam171b Angpt1 Lcp2 Cd47 Col14a1 Bin2 Pamr1 Cers6 Maob
Tmbim6 Ghrl Cab39l Pttg1ip Plpp3 Glis2 C1qc Ubxn7 Rab3gap2 Adamts12 MMP23B Hmox1 Oxr1 Csrp1 HLA-DMB Tlr1 Il1rap Homer1 Glt8d2 Cdc42bpb Anln Mrtfa Mgp Shc1 Pcolce2
Akap13 Spats2l Abitram Cwf19l2 Slc9d1 Cp Igsf10 Gosr1 Chodl Hip1 Wt1 Efemp2 Snn Plod3 Etv6 St8sia3 Eif2ak3 Stk35 Stx6 Fam53c Mindy3 Atxn7l3 Ctss Pnma8c Lin54
Mia3 Rrm2 Tfpi Cygb Gsg1 Dcbld2 Erbb4 Gpr65 Ncstn Lrig1 Card11 Ddx50 Eif4enif1 Wrn Rcn3 Atp6v0e Ssbp2 Dagla Maf Lsp1 Srgap3 Abhd4 Ddost Eps15 Klhl13
Fndc1 Olfml2a Mboat2 Gpc4 Lrrc9 Twist1 Pctp Nedd4 Gabra3 Slc66a3 Fmod Cnn3 Rad50 Lat2 Traf6 Cflar B3gnt6 Sptan1 Spp1 Sgpp1 Vkorc1 Cyp1b1 Pdgfra Twf1 Wnk3 Scpep1
Elavl2 Slc19a1 Cpxm1 Ctps2 Nmt2 Pygl Fads2 Slc22a4 Uri1 Ccsap Hsd17b7 Nt5e Igfbp6 Cyfip1 Shroom2 pc App Pigh Gpr132 Trem2 Corin Mfap4 Icam1 Ttc9 Gpr31
Paqr8 Apobr Zdhhc24 Fstl1 Mfsd6 Ccr2 Ccdc6 Ccdc186 Ap5m1 Shc2 Man2b2 Fstl3 Secisbp2l Fmn1 Cd33 Il33 Calcrl Syn2 Ptprc Zhx1 Pus10 Cybb Tmem9 Tipin Tmem100
Slc35f3 P3h2 Pi16 Cd48 Lmbr1 Fzd2 Scrn1 Entpd1 Myl1 Top2a Armcx3 Kdm5a P4hb Ubxn2b Nab2 Cdc45 Aph1b Ahi1 Ccdc152 Il11 Slamf7 Zc3h12c Lrrc75b Ephb4 Cd1d1
Dusp5 Cdh8 Gpr183 Bin1 Il5ra Med13l Cldn15 Fubp3 Ltbp3 Chd9 Pik3ap1 Csf1r Esyt2 Lgals8 Fnbp1 Lin52 Cd53 Ccng2 Skil Fbln5 Zup1 Tmem252 Synpo2l Oxtr Niban1
Clec2l Sfrp1 Bank1 Rfx8 Ldlrad4 Myo1f Fxyd5 Cd109 Slc9a3 Comp Ngef Shisa5 Nsf Acot11 Rbpms2 Lekr1 Rab11fip2 Jak2 Prrx2 Ltn1 Cebpd Pde1a Rock2 Col22a1 Gls
Pycr1 Pigm Alox5 Gnao1 Rpl3 Ugdh Psip1 Macir Pals1 Nucb1 Ehbp1 Tent4b Sec62 Slc25a17 Rbl2 Pigg Triobp Phldb2 HLA-DQA1 Cav1 Pla2g4a Arhgap15 S100a6 Mtmr6 Mctp2
Nrtn Ccdc89 Adgrd1 Rbp1 Stard5 Capg Ero1a Was Mta2 Timp2 Lrrc32 Mboat7 Glud1 Ep300 Nppc Cdc14b Dock10 Casp3 Pappa Pag1 Renbp Tshz1 Itgav Nox4 Fcer1g Etv1
Pdgfrl Serpina9 Tmem45a Anxa2 Tnfaip6 Golim4 Smad2 Tns3 Ifngr1 Spart Snx7 Myl12b Smg6 Nhsl3 Epg5 Ptpro Smarcal1 Tlk1 Creb3l1 Stk17b Slc6a6 Irf8 Loxl3 Susd3 Atrx
Ikbip Pgm2l1 Prss57 Olfml1 Matn2 Ammecr1l Pdik1l Sbno2 Ebi3 Cped1 Lonrf1 Cdh20 Rab8b Atg4c Abi1 Ifi30 Dpysl3 Mmp2 Dzip3 Btg1 Mtnr1b Fry Apc Hdgfl3 Trim24
Ndufa12 Gdap1 Ampd3 Prrc1 Sfrp2 Slc38a10 Bicc1 Trim2 Wipf1 Maged2 Erf Tor1aip1 Syngr3 Abcc3 Cfap126 Cyria Medag Reck Fam167b Fermt3 Tmem132c Runx1t1 Atp11a Slc16a7 Ahnak2
Prcd Espnl Pmp22 Ugcg Angptl2 Dync2li1 Trps1 Sap30bp Ablim1 Mmrn2 Stxbp3 Armcx4 C1qtnf1 Man2a1 Itgam Ptgfrn Zfp608 Hmga1 Tnfrsf11a Tyro3 Rab7b Gpalpp1 Hnrnpul1 Wfikkn2 Vipas39
Fzd1 Tubb3 Uvrag Pds5a Ltbp4 Cxcl16 Tceal9 Marchf7 Arrb1 Zfp260 Papss2 Add2 Slc25a40 Tspan4 Slc1a3 Atp6v0a4 Palld Vamp4 Gatad2b Arf3 Cd84 Atf7ip Vasn Sec61a1 Dennd4a
Stk24 Zfp36l2 Snx24 Slc19a2 Syt5 Thbs4 Daxx Ptafr Tmem98 Slc25a43 Nfam1 Map9 Magee1 Sh3pxd2b Chuk Ptbp2 Bcat1 Kcnh1 Nav1 Capn10 P2ry6 Igfbp7 Sema5a Nptn Ctsc
Tdo2 Rap2a B4galnt4 Etnk1 Ifnar1 Sox9 Plekha4 Zeb2 Astn2 Anxa1 Lrrn2 Crispld1 Atm Dpyd Cep120 Ano6 Ppic Aldh1a2 Degs1 Calm2 Tmem156 Ube4b Arhgap30 Sulf2 Phf20l1
Dram1 Csgalnact2 Itgbl1 Clec5a Kcnc4 Hpgds Ndst1 Acan Smarcd2 Sulf1 Ncapg2 Sh3d19 Pdk3 Ptk2b Ulk3 Tmem132e Rhobtb1 Sec23a Mast4 Lgmn Ccn2 Med17 Epdr1 Parva Rbms3
Stxbp6 Ntn4 Mfap5 Itpr1 Abracl Rnf103 C1qtnf7 Cysltr1 Ttc28 Nr2c2 Tram2 Mideas ZNF782 Ccni Ddr1 Mras Npc2 Tagln2 Pafah1b2 Tbcel Zbtb14 Wls Col1a2 Cybc1 Gda
Ppp4r2 Sntb2 Smim3 Cask S1pr2 Wdr43 Ccdc112 Tpm3 Sbsn Plscr3 Nfkbiz Ca13 Klhl25 Ntn1 Igf1 Tldc2 Fam171a2 Spsb2 Smc2 Ncf2 Adamts8 Inhba Mapk9 Ercc6l Cd55
Gpr39 Rnf44 Ezh2 Txndc16 Tapt1 Tgfb3 Chlsn Actn1 Mtmr2 Serinc3 Sav1 Hnrnph2 Wnt5a Disp2 Klf9 Steep1 Slc41a2 Fibin Smad7 Zfhx4 Spem1 Phlda3 Spg21 Atp2b1 Cd37
Ids Nlrp3 Slc2a1 Setx Usp6nl Vav3 Lyl1 Bst1 Nupr1 Asah1 Nxpe4 Pdzrn3 Nap1l3 Dhdh Zic1 Arfgap3 Mynn Rergl Creb3l2 Ssc5d Irak3 Nbr1 Septin5 Ppib Mrap
Cd200r1 Serpine2 ZNF853 Mki67 Il22ra2 Efhd2 Cap1 Ciita Rp2 Uba2 S100a4 Crabp2 Kalrn Hsf2 Dcn Ebf2 Itm2b Cd44 Bhlhe41 Snx9 Rbm24 Elovl5 Traf4 Cxcr6 Pxk
Rimklb Dnm1 Ankrd13a Gfpt2 Fn1 Pcdh9 Layn Rcn2 Or6p1 Lrch1 Fndc3a Eme1 Napg Tmem273 Pip5k1c Fut7 Tgfb2 Ddr2 Tex35 Col13a1 Rbbp5 Lpp Smarcad1 C1qb Nkrf
Pde3b Lgi3 Arl5a Utrn Kctd8 Rcn1 Syne3 Col16a1 Rps6ka4 Pbxip1 Skap2 Dstyk Kctd15 Pmepa1 Emp3 Tmem119 H6pd Cd302 Ect2 Golga5 B4galt6 Snx30 Rac2 Ncoa2 Stt3b
Ptpn12 Tgfbr1 Slc15a2 Myo5a Wnt9a Nid1 Nme7 Rc3h1 Tbx18 Vamp5 Mpg Pxdc1 Fam120c B3galnt1 Ggnbp2 Olfml3 Slc30a7 Hrob Tmem176a Cpe Lpxn Grin2a Ndfip2 Zmiz1 Hgsnat
Sestd1 Lca5l Ptpn6 Sec24d Phyhipl Top1 Man2b1 Scg2 Arhgef3 Iqgap1 Arhgdib Slco3a1 Sall2 Tmod2 Gcnt4 Slc25a10 Cfh Abi3bp Naaladl2 Rbm7 Fchsd2 Prss12 C1qa Prkci Mplkip
Lcn2 Sat2 Ltbp1 Slc38a1 Mstn Plce1 Glrx Dnajc10 Ms4a2 Aff4 Osbpl11 Trpm6 Slc72a1 Sec31a Tram1 Pik3cg Emilin2 Fbln1 Ptgr1 Nppa Acp2 Map3k3 Acvr1 Ly6d Zdhhc12
Stc1 Sema3d Mis18bp1 Pld4 Ccdc27 Birc6 Clcn5 Pou4f1 Msr1 Slc41a1 Zfp354c Arhgap22 Tab3 Gadd45g Sptbn1 Ipcef1 Trim33 Csrnp3 Ptn Tle4 M6pr Med23 Tyrobp Tnik Fut8
Hhip Myof Ift46 Cdc25a Cbl Ppp2r2c Pofut1 Prepl Mapk10 Ncoa7 Phtf1 Cryz Kctd14 Mest P2ry12 Pld3 Eya4 Cfap45 Pabir2 Oat Ptgs2 Gpx1 Prrc2c Apaf1 Tctn3
Hnrnpul2 Ptprk Oit3 Gprin3 Cd14 Pon3 Dennd2a Edem1 Elmo1 Syt11 Hoxd8 Ier3 Gale Lman1 Itga5 Lmo4 Plcb4 Slc10a7 Doc2b Cpq Cyld Asap2 Fkbp5 Cdk17 Cyb561
Reep3 Tmem50a Mafb Hycc2 Myoz1 Tmem176b Uck1 Aff3 Cdk14 Ctsk Smo Carmil1 Hpgd Dock2 Rab42 Crlf1 Nlrp5 Sod3 Lingo1 Zyx Abca9 Elapor2 Avpr2 Thoc2 Frzb
Armc10 Ints2 Ern1 Neil3 Fam180a Hhipl1 Cd74 Cyth4 Tgfbr2 Sphk1 Adamts3 Slc25a32 Ttyh2 Tpbg Aacs Ptar1 Fgd1 Fkbp7 Zbtb16 Slc2a5 Mgst1 Pak1 Ptpre Chp1 Abat
Aifm2 Rnd1 Pabpc4l Lipa Cyb5r3 Kif15 Ccdc80 Pih1d2 Patl1 Tubgcp5 Cebpa Wdr13 Elovl4 Csf1 Ralgps1 Rrbp1 Osbpl5 Ca6 Megf9 Col4a5 Lamc1 Tceal8 Sorcs3 Rab8a Arfgef3
Man1a Nfia Epha4 Mapkapk3 Tjp1 St6gal1 Usp33 Cnih3 Twsg1 Kmt2e Galns Insc Kdelr3 Fam107b Plscr4 Ski Adam12 Taok3 Phf19 Gtf2a1 Alox5ap Topbp1 Qpct Tspan6 Zbtb38
L3hypdh Dpep2 Gtse1 Fam151b Adamts2 Dpysl2 Hexb Mrc1 Mtf2 Avp Htra4 Prelid1 Rdx Kif1a Crtap Lztfl1 Rnf141 Fuca1 Dse Pigc Rasgef1c Scara5 Spin4 Pcdha5 Ppat
Suco Scn8a Gsk3b Mamstr Evi2a Ccn4 Fads1 Klhl28 Selenop Kansl1 Clec12a Srr Ss18 Dynlt4 Gpr158 Magi3 Zfp146 Lima1 Lgi4 Tmem43 Shank2 Serpinf1 Lbp F13a1 Rapgef5
Tmed3 Frem1 Slc9a7 Map1b Sdc1 Cercam Fntb Cep170 Gprc5b Prkcb Gmnn Hesx1 Lmln Gpr153 Hace1 Cdkn1b S100a14 Klf10 Pdgfc Map3k1 Plod2 Etv3 Vim Cpeb2 Plekha1
Rtn1 Pilra Stt3a Sgk3 Axl Apbb1ip Mxra8 Nrip3 Rab4b Klhl18 Golm1 Tbl2 Fam135a Dact1 Galnt16 Rab3d Nuf2 Arid1b Pabpc1 Sgtb Efnb2 Ago1 Cdc26 Nrg2 Parpbp
Dapp1 Ngfr Uprt Ythdf3 Ptgis Csnk1g3 Tmcc3 Cdk13 Arl6 Rabgap1l Cdc40 Rflna Dyrk2 Rassf6 Chi3l1 Rab3c Gcc2 Rgs19 Niban2 Lpar1 Mfap3 Cthrc1 Prkag2 Arid4b Zc4h2
Rsu1 Serping1 Fcrlb Fkbp11 Itsn1 Syce2 Col5a2 Sft2d2 Soat1 Celf2 Lrrc59 Txndc5 Cdc25c Fgr Setbp1
